Set: LJP009 A549 24H-ON-01910-3.33
Species: Homo sapiens
Database: Enrichr library LINCS L1000 Chem Pert
Set type: genes differentially expressed after treatment with a drug or compound
Resource: https://clue.io/

Up-regulated or higher (32):
- H1-2 (H1.2 linker histone, cluster member)
- KRT20 (keratin 20)
- FOSB (FosB proto-oncogene, AP-1 transcription factor subunit)
- MT1F (metallothionein 1F)
- H2BC12 (H2B clustered histone 12)
- ITGA6 (integrin subunit alpha 6)
- CD44 (CD44 molecule (IN blood group))
- KDM3A (lysine demethylase 3A)
- JCHAIN (joining chain of multimeric IgA and IgM)
- H3C10 (H3 clustered histone 10)
- CXCL2 (C-X-C motif chemokine ligand 2)
- SPON1 (spondin 1)
- HSPB8 (heat shock protein family B (small) member 8)
- H2BC9 (H2B clustered histone 9)
- CCL2 (C-C motif chemokine ligand 2)
- ATF3 (activating transcription factor 3)
- GADD45A (growth arrest and DNA damage inducible alpha)
- SERPINE1 (serpin family E member 1)
- H2BC4 (H2B clustered histone 4)
- CPA3 (carboxypeptidase A3)
- MT1E (metallothionein 1E)
- RNASE1 (ribonuclease A family member 1, pancreatic)
- ARG2 (arginase 2)
- CCN1 (cellular communication network factor 1)
- H2BC12L (H2B clustered histone 12 like)
- WT1 (WT1 transcription factor)
- TMEM158 (transmembrane protein 158)
- MECOM (MDS1 and EVI1 complex locus)
- FOSL1 (FOS like 1, AP-1 transcription factor subunit)
- H2BC5 (H2B clustered histone 5)
- RPS6KA2 (ribosomal protein S6 kinase A2)
- DST (dystonin)

Down-regulated or lower (53):
- ABCB6 (ATP binding cassette subfamily B member 6 (LAN blood group))
- SLC16A4 (solute carrier family 16 member 4)
- COL11A1 (collagen type XI alpha 1 chain)
- CPNE3 (copine 3)
- C5 (complement C5)
- TFAP2A (transcription factor AP-2 alpha)
- GPX2 (glutathione peroxidase 2)
- RARRES1 (retinoic acid receptor responder 1)
- ECHDC2 (enoyl-CoA hydratase domain containing 2)
- AKR1C1 (aldo-keto reductase family 1 member C1)
- SRSF6 (serine and arginine rich splicing factor 6)
- SEL1L3 (SEL1L family member 3)
- LAMP5 (lysosome associated membrane protein 5)
- BAMBI (BMP and activin membrane bound inhibitor)
- WEE1 (WEE1 G2 checkpoint kinase)
- RAP1GAP (RAP1 GTPase activating protein)
- AGR2 (anterior gradient 2, protein disulphide isomerase family member)
- AKR1C2 (aldo-keto reductase family 1 member C2)
- TF (transferrin)
- DPYSL2 (dihydropyrimidinase like 2)
- UGT2B28 (UDP glucuronosyltransferase family 2 member B28)
- ZWINT (ZW10 interacting kinetochore protein)
- TOP2A (DNA topoisomerase II alpha)
- UBE2A (ubiquitin conjugating enzyme E2 A)
- HOXC6 (homeobox C6)
- NID2 (nidogen 2)
- STAT1 (signal transducer and activator of transcription 1)
- COL5A2 (collagen type V alpha 2 chain)
- TOPBP1 (DNA topoisomerase II binding protein 1)
- UCP2 (uncoupling protein 2)
- TSKU (tsukushi, small leucine rich proteoglycan)
- IGFBP3 (insulin like growth factor binding protein 3)
- SERPINB9 (serpin family B member 9)
- CDK1 (cyclin dependent kinase 1)
- VCAN (versican)
- UBE2C (ubiquitin conjugating enzyme E2 C)
- KDM5D (lysine demethylase 5D)
- NET1 (neuroepithelial cell transforming 1)
- MDK (midkine)
- ENC1 (ectodermal-neural cortex 1)
- GTPBP8 (GTP binding protein 8)
- ANK3 (ankyrin 3)
- TSPAN8 (tetraspanin 8)
- SMARCA2 (SWI/SNF related BAF chromatin remodeling complex subunit ATPase 2)
- CRIP1 (cysteine rich protein 1)
- RNASE4 (ribonuclease A family member 4)
- GPX7 (glutathione peroxidase 7)
- CP (ceruloplasmin)
- ALDH3A1 (aldehyde dehydrogenase 3 family member A1)
- CEACAM5 (CEA cell adhesion molecule 5)
- DNAJC12 (DnaJ heat shock protein family (Hsp40) member C12)
- TOMM70 (translocase of outer mitochondrial membrane 70)
- CSTA (cystatin A)
